# CDK9

Organism: Homo sapiens
Source: Harmonizome dataset LINCS L1000 CMAP CRISPR Knockout Consensus Signatures
Set type: gene perturbation
Association: gene-gene associations by differential expression of gene A following perturbation of gene B
Measurement: gene expression by L1000 assay

cyclin-dependent kinase 9. The protein encoded by this gene is a member of the cyclin-dependent protein kinase (CDK) family. CDK family members are highly similar to the gene products of S. cerevisiae cdc28, and S. pombe cdc2, and known as important cell cycle regulators. This kinase was found to be a component of the multiprotein complex TAK/P-TEFb, which is an elongation factor for RNA polymerase II-directed transcription and functions by phosphorylating the C-terminal domain of the largest subunit of RNA polymerase II. This protein forms a complex with and is regulated by its regulatory subunit cyclin T or cyclin K. HIV-1 Tat protein was found to interact with this protein and cyclin T, which suggested a possible involvement of this protein in AIDS. [provided by RefSeq, Jul 2008] (NCBI Entrez Gene Database, 1025)

Increased expression (250):
DLK1, CDH1, TNNT1, CHST15, TNS3, CTNNB1, CCNG1, OXA1L, ASCL1, WSB2, GATD3, TMT1A, RTN2, PODXL, OPHN1, KRT19, SIRT3, ANXA6, TOMM20, TP53, TRIB2, HLA-DQA1, NEBL, ARL6IP1, IMPDH2,
LITAF, HEATR1, CIRBP, AKR7A3, SERPINB6, CLDN10, MLEC, TCTA, SDC1, SERPINA1, WFDC1, GNAS, AKR7A2, CCNB1, COLEC12, LYN, RAB25, PLEKHJ1, LGALS1, CNTN1, EPCAM, CYB561, TIMP3, RAMP1, PLAT,
PCYOX1L, EEF1A2, ANOS1, DHRS1, VCL, FGFR3, LPCAT1, MMP12, PFKL, PEG10, PTPRN2, SORL1, COG7, SLC25A1, PXMP2, OLFML2A, THBS1, RFC5, XYLT1, ARL4C, ACKR3, CRABP1, SPINT2, TAF10, F12,
GAS2L1, CYBA, EPRS1, PAPSS2, CPNE1, THBS2, MCCC2, SUCLG2, TCTN2, CD93, LTA4H, ALDH6A1, TAPBP, SORD, ZW10, MYBL1, RBM8A, ADD3, COL5A1, MTA1, UBE2G2, IDH2, ATP2A2, SKP2, CHKB,
TTC3, LDB2, SLC2A10, CYFIP1, SCG5, SLC35E2B, MB, BZW2, CDC42EP3, EIF3F, MGAT4B, ADAM28, SLC2A4RG, ABLIM1, ICMT, SCD, HTRA1, NFE2L2, STUB1, ALCAM, SPG11, JAG2, DNPH1, NTRK2, NIPSNAP1,
CX3CR1, AHCY, FCGBP, IGFBP5, PSMB9, KARS1, TRAPPC6A, TMEM176B, PTP4A2, ASAP2, SYNE3, FBLN5, EIF4B, NBEAL2, TYRP1, DALRD3, SH3BP4, PALLD, DUSP3, TCF25, SEPTIN2, RXRA, TPP1, AKT1, NCOR2,
ZFP36L2, COX15, RNASET2, FXYD6, LMO2, OBSL1, APLP2, MOXD1, PEG3, BUB3, TNFRSF10B, CHST1, ALDH4A1, ALDH5A1, PADI2, CX3CL1, FERMT1, AHNAK, PEBP1, FGFBP1, UGT2B17, IGF2BP3, IL17RB, COQ9, PPP3CA,
ALDH7A1, PRKDC, APEH, LPP, RUVBL1, CTBP1, LIMCH1, SPON1, RGS10, DCAF7, PBX1, ACP6, CAPNS1, PDGFRA, FMO1, PLCG2, ADO, SH3YL1, SNX17, WNT5A, GAMT, ARHGAP32, EP400, NID2, OSBPL3,
CBR4, ARPC1B, OLFM1, A2M, TMBIM6, MUC16, ERLIN2, CDH11, YWHAZ, PID1, RAB22A, CLNS1A, PI3, NDUFAF3, FLNA, MICAL1, SLC25A15, ITPK1, CAMK2N1, GPC1, MXRA5, GSTK1, CLEC7A, COG4, PFKP,
SRD5A1, PTGER2, SERPINA5, ZMIZ1, NUDCD3, PGBD5, TM9SF3, SPARC, MMP11, MUC5B, U2AF1, ADCY7, VEGFA, FABP7, GSTZ1, MYL1, COPS6, ITGAX, PIP4K2B, UQCRC2, FXYD3, NONO, SYT17, MIS18A, SPATS2L

Decreased expression (250):
PCNA AKAP12 CITED2 MT1M TXNDC9 LTF APOD S100A12 MS4A3 ELANE ASNS S100A9 NEFH LSM5 BRD4 EGR1 CPM HMOX1 CTH DEFA4 DUSP5 CDS2 FGFR1 CD55 CEACAM8
NR4A2 CCL19 FLRT3 ACSL1 PLBD1 CSTA SGK1 ATF3 FPGS CEACAM6 HBD CLC EIF5 MIR22HG S100A8 GNA11 HOXB6 AZGP1 SGCB HOXB2 GLRX TBC1D9 ELOVL4 CSGALNACT1 SNAPC1
SLC38A2 TNFAIP6 RNASE2 BTG1 MGAM ADGRL2 LGALS8 NOP56 SNRPB2 ARL4A CNIH4 PCOLCE2 PHACTR2 ADAMTS1 IFRD1 NIBAN1 SEC61G SLC12A2 RIT1 MNDA SLC30A1 CLGN H2BC5 PPP1R15A PCSK5
HOXB7 CLPX MMP8 ANXA1 LANCL2 MT1X PERP ESF1 DSTN CHAC1 CRYM APMAP GABARAPL1 RNF6 COXFA4 ARG2 YAP1 CLDN1 INSL3 BCAT1 HOXC6 ID2 IL13RA2 LY96 RAB32
CTSG PRG2 TRIB3 CRISP3 HSPA2 PSMD12 CCN3 GABRE CKS2 PTP4A1 SLC25A4 PSAT1 NAT1 JMJD6 DDIT3 GADD45B ACKR1 CEACAM1 ZNF432 CROCCP2 NUCB2 GOLM1 CGRRF1 GABPB1 MLLT11
SERPINB7 CXCL1 WIPI1 NXT2 NFIL3 CHMP4A ADIPOQ ANXA3 NPC1 GSPT2 TMEM87A NAPG C1QB NINL FKBP14 PLIN1 CIDEC TASP1 BAZ2B PLAAT3 CXCL2 ZNF430 NUP58 BCL7B SLC19A2
AKAP8 WTAP TIMP4 MPO BTG2 SLC22A3 CRYAB RALA CSNK2A1 PROCR FOSB C1GALT1 CLU HSPA1A KLHL7 CEBPG SCARB2 POLE2 ING3 ITGBL1 XIC PTS PSMC6 CHIC2 AKR1C3
CYP4F3 PMAIP1 PSMA6 BRD2 CYP1B1 GGH MAGEA4 CCND2 ZNF586 PRPF18 SOCS1 CST3 ANKRD12 ZNF12 SLC31A2 TENM1 PLA1A UBB AKR1C1 SNAP25 CA2 AKR1C2 MYO6 SNX13 TXN
PON3 MTF2 ANAPC10 PPM1D MED21 JUNB KIN TNFAIP8 ZNF43 RNFT1 ZNF91 FRS2 ELL2 NR4A1 SLCO4C1 GCLM TARS1 EIF2AK3 ZNF394 TOB2 HMGCS1 PPP2R5E RNASE3 TSPAN6 MT1G
JARID2 CFD KANSL2 DDRGK1 NUDT15 ODC1 SMURF2 BPI NSFL1C ANKHD1 PPM1A CREB1 TFDP2 TIPIN PMF1 IDH3A NNMT UAP1 BCHE ZNF117 PARP2 STAM AHSP CRP SNRPB

Link: https://ncbi.nlm.nih.gov/gene/1025
